# CPC013 A375 6H-np-010914-10.0

Organism: Homo sapiens
Source: Enrichr library LINCS L1000 Chem Pert
Set type: genes differentially expressed after treatment with a drug or compound
Resource: https://clue.io/

Up-regulated or higher (47):
DNMT1, ANK1, PRAF2, H3C3, PTMA, FOXG1, ARFGAP1, ASPN, LHCGR, ZNF821, DAXX, ASPH, AK2, CEND1, SMNDC1, FAM13B, CD3E, CAPN9, ARHGAP28, HK1, PGM5, BIRC2, KAZALD1, CA14, NPHP4,
HDAC6, CA4, FERMT2, IL16, OXA1L, SHB, KLHDC8A, IPO9, CTSL, KYAT3, ATF5, KLF3-AS1, COL13A1, HBB, ARHGAP33, ANGEL2, CDC14A, ASAP2, EI24, CCND2, ATP2B1, GATA1

Down-regulated or lower (46):
HDC, IGHM, MELK, DCAF11, PHGDH, PUF60, EP300, CLN3, CD81, CASKIN2, HSPH1, APOE, PRB1, COX7C, ANKRD12, PSMD2, NTRK2, ALDH3B1, DAG1, ANXA11, HADHA, NUP188, XPNPEP2, BTD, SERPINA6,
GAPDH, AP1M2, CD320, PLEKHM1, COL18A1, DNPH1, AMT, CIB2, ALDH3A2, DNAJB1, EXT2, KLHL21, LDLRAP1, DRAM1, KCNS3, CACNA1I, FMO2, PTK2B, DYNLL1, DICER1, AMZ2
